# LJP009 A549 24H-dasatinib-3.33

Organism: Homo sapiens
Source: Enrichr library LINCS L1000 Chem Pert
Set type: genes differentially expressed after treatment with a drug or compound
Resource: https://clue.io/

Up-regulated or higher (27):
- RAP1GAP (RAP1 GTPase activating protein)
- ABCG2 (ATP binding cassette subfamily G member 2 (JR blood group))
- LITAF (lipopolysaccharide induced TNF factor)
- GPX3 (glutathione peroxidase 3)
- AKR1C2 (aldo-keto reductase family 1 member C2)
- AKR1C1 (aldo-keto reductase family 1 member C1)
- CA12 (carbonic anhydrase 12)
- TUSC3 (tumor suppressor candidate 3)
- PIK3C2B (phosphatidylinositol-4-phosphate 3-kinase catalytic subunit type 2 beta)
- TFF1 (trefoil factor 1)
- TSKU (tsukushi, small leucine rich proteoglycan)
- TGFBR2 (transforming growth factor beta receptor 2)
- AQP3 (aquaporin 3 (Gill blood group))
- GALNT7 (polypeptide N-acetylgalactosaminyltransferase 7)
- HPGD (15-hydroxyprostaglandin dehydrogenase)
- ACKR3 (atypical chemokine receptor 3)
- RARRES1 (retinoic acid receptor responder 1)
- IFITM1 (interferon induced transmembrane protein 1)
- TTC39A (tetratricopeptide repeat domain 39A)
- LXN (latexin)
- TOX3 (TOX high mobility group box family member 3)
- MFAP5 (microfibril associated protein 5)
- SFRP1 (secreted frizzled related protein 1)
- CES1 (carboxylesterase 1)
- TM4SF20 (transmembrane 4 L six family member 20)
- ANK3 (ankyrin 3)
- SELENBP1 (selenium binding protein 1)

Down-regulated or lower (19):
- AXL (AXL receptor tyrosine kinase)
- CCL2 (C-C motif chemokine ligand 2)
- CDH2 (cadherin 2)
- DKK1 (dickkopf Wnt signaling pathway inhibitor 1)
- DPYD (dihydropyrimidine dehydrogenase)
- ENC1 (ectodermal-neural cortex 1)
- EPHB2 (EPH receptor B2)
- GATM (glycine amidinotransferase)
- GGH (gamma-glutamyl hydrolase)
- KRT7 (keratin 7)
- LHX2 (LIM homeobox 2)
- LOXL2 (lysyl oxidase like 2)
- PHLDA1 (pleckstrin homology like domain family A member 1)
- RFC2 (replication factor C subunit 2)
- RGS4 (regulator of G protein signaling 4)
- S100A2 (S100 calcium binding protein A2)
- SERPINE1 (serpin family E member 1)
- SLC20A1 (solute carrier family 20 member 1)
- TPM1 (tropomyosin 1)
